Organism: Homo sapiens
Source: Harmonizome dataset Tahoe Therapeutics Tahoe 100M Perturbation Atlas
Set type: drug perturbation
Association: gene-drug perturbation associations by differential expression of gene following drug perturbation
Measurement: gene expression by RNA-seq

Increased expression (100):
- TMSB10 (thymosin beta 10)
- RPL37A (ribosomal protein L37a)
- PTMA (prothymosin alpha)
- HSP90AB1 (heat shock protein 90 alpha family class B member 1)
- RPL12 (ribosomal protein L12)
- KRT19 (keratin 19)
- LMO7 (LIM domain 7)
- BACE2 (beta-secretase 2)
- PLAU (plasminogen activator, urokinase)
- RPS8 (ribosomal protein S8)
- HLA-B (major histocompatibility complex, class I, B)
- RPS3 (ribosomal protein S3)
- HLA-A (major histocompatibility complex, class I, A)
- INTS6 (integrator complex subunit 6)
- RPS12 (ribosomal protein S12)
- SLC38A2 (solute carrier family 38 member 2)
- DSG2 (desmoglein 2)
- CASK (calcium/calmodulin dependent serine protein kinase)
- RACK1 (receptor for activated C kinase 1)
- MAP4K4 (mitogen-activated protein kinase kinase kinase kinase 4)
- RPS27 (ribosomal protein S27)
- IFI27 (interferon alpha inducible protein 27)
- G0S2 (G0/G1 switch 2)
- FTL (ferritin light chain)
- ARHGAP5 (Rho GTPase activating protein 5)
- CD63 (CD63 molecule)
- JUP (junction plakoglobin)
- DSPP (dentin sialophosphoprotein)
- AKAP13 (A-kinase anchoring protein 13)
- ABTB2 (ankyrin repeat and BTB domain containing 2)
- KYNU (kynureninase)
- KTN1 (kinectin 1)
- RPL37 (ribosomal protein L37)
- SOX4 (SRY-box transcription factor 4)
- OGA (O-GlcNAcase)
- RNF213 (ring finger protein 213)
- RPS27A (ribosomal protein S27a)
- B2M (beta-2-microglobulin)
- ADAMTS9 (ADAM metallopeptidase with thrombospondin type 1 motif 9)
- TPM4 (tropomyosin 4)
- RPL31 (ribosomal protein L31)
- HSP90AA1 (heat shock protein 90 alpha family class A member 1)
- DTNA (dystrobrevin alpha)
- ATP1B1 (ATPase Na+/K+ transporting subunit beta 1)
- FTH1 (ferritin heavy chain 1)
- WSB1 (WD repeat and SOCS box containing 1)
- SH3KBP1 (SH3 domain containing kinase binding protein 1)
- RPL36 (ribosomal protein L36)
- MX1 (MX dynamin like GTPase 1)
- ZRANB2 (zinc finger RANBP2-type containing 2)
- FMNL2 (formin like 2)
- CAPRIN2 (caprin family member 2)
- SQSTM1 (sequestosome 1)
- ENO2 (enolase 2)
- PLAUR (plasminogen activator, urokinase receptor)
- NAV2 (neuron navigator 2)
- IFITM1 (interferon induced transmembrane protein 1)
- CALM1 (calmodulin 1)
- HMGA1 (high mobility group AT-hook 1)
- PTK2B (protein tyrosine kinase 2 beta)
- EPSTI1 (epithelial stromal interaction 1)
- YBX3 (Y-box binding protein 3)
- LOC112694756 (uncharaterized LOC112694756)
- PKM (pyruvate kinase M1/2)
- RPS17 (ribosomal protein S17)
- LRRFIP1 (LRR binding FLII interacting protein 1)
- BNIP3L (BCL2 interacting protein 3 like)
- ARHGAP29 (Rho GTPase activating protein 29)
- ITGA3 (integrin subunit alpha 3)
- VEGFA (vascular endothelial growth factor A)
- RPL11 (ribosomal protein L11)
- SACK1A (scaffolding CK1 anchoring protein A)
- BMPR2 (bone morphogenetic protein receptor type 2)
- RPL13A (ribosomal protein L13a)
- C3 (complement C3)
- ATF4 (activating transcription factor 4)
- RPL35A (ribosomal protein L35a)
- BBX (BBX high mobility group box domain containing)
- CALM2 (calmodulin 2)
- RSAD2 (radical S-adenosyl methionine domain containing 2)
- RIGI (RNA sensor RIG-I)
- TMTC2 (transmembrane O-mannosyltransferase targeting cadherins 2)
- RPL9 (ribosomal protein L9)
- RPS19 (ribosomal protein S19)
- HSP90B1 (heat shock protein 90 beta family member 1)
- CAP1 (cyclase associated actin cytoskeleton regulatory protein 1)
- OPTN (optineurin)
- IFI6 (interferon alpha inducible protein 6)
- RPL7A (ribosomal protein L7a)
- RPL30 (ribosomal protein L30)
- UQCRB (ubiquinol-cytochrome c reductase binding protein)
- SP100 (SP100 nuclear body protein)
- TIMP2 (TIMP metallopeptidase inhibitor 2)
- ENO1 (enolase 1)
- PTP4A2 (protein tyrosine phosphatase 4A2)
- S100A11 (S100 calcium binding protein A11)
- POFUT4 (protein O-fucosyltransferase 4)
- CLDN4 (claudin 4)
- YWHAB (tyrosine 3-monooxygenase/tryptophan 5-monooxygenase activation protein beta)
- SLC25A5 (solute carrier family 25 member 5)

Decreased expression (100):
RUNX1, EFNA5, GAPDH, MBNL2, GPRC5A, CANX, SMYD3, ZFAND3, CCNL1, TXNIP, FNDC3B, YWHAZ, OSBPL3, EMP1, ARHGEF28, MKI67, MBNL1, ECT2, TOP2A, CD47, FAM3C, IMMP2L, ZC3HAV1, MAML2, TBL1XR1,
KRT17, SENP6, CD55, AGAP1, NPEPPS, FAF1, FOS, DIAPH3, RICTOR, ARHGAP26, ZNF148, MACF1, FRMD5, DLG1, EXT1, CLIP4, RASA2, CCNY, EPS8, SRPK2, DPYD, DSCAM, CENPF, SMC4, NUFIP2,
IGF2BP2, CDK6, CLMN, RASAL2, FRYL, AHNAK, NFIB, ATP2C1, TMEM123, LY6E, KRT8, GAREM1, ANLN, CKAP5, FN1, FCHSD2, PPP6R3, LOC102724023, CDKAL1, ARHGAP32, KPNA4, RAB11FIP1, ZNF207, DENND4C, ASAP1,
SAMD12, TAS2R14, TM9SF3, YWHAG, ZBTB20, PHC3, TAOK1, DYNC1H1, RAB1A, CXADR, ITGBL1, ETNK1, RNF19A, MECOM, ADAM10, NAMPT, SHROOM3, CHD1, TM4SF1, VOPP1, COPB1, SETD2, DYRK1A, ARFGEF2, TEAD1

Gene list: SBI-0640756_Panc 03.27
SBI-0640756 perturbation in Panc 03.27 cell line (Tahoe Therapeutics)
